# folic acid-7201

Organism: Homo sapiens
Source: Harmonizome dataset CMAP Signatures of Differentially Expressed Genes for Small Molecules
Set type: small molecule perturbation
Association: gene-small molecule associations by differential expression of gene following small molecule perturbation
Measurement: gene expression by microarray

Increased expression (98):
- AAK1 (AP2 associated kinase 1)
- ABCF2 (ATP binding cassette subfamily F member 2)
- ALDH1B1 (aldehyde dehydrogenase 1 family member B1)
- ALDH7A1 (aldehyde dehydrogenase 7 family member A1)
- ARAP2 (ArfGAP with RhoGAP domain, ankyrin repeat and PH domain 2)
- BAX (BCL2 associated X, apoptosis regulator)
- BCL2L10 (BCL2 like 10)
- BRF2 (BRF2 general transcription factor IIIB subunit)
- CAMK1 (calcium/calmodulin dependent protein kinase I)
- CASP3 (caspase 3)
- CASP9 (caspase 9)
- CCNO (cyclin O)
- CDKL3 (cyclin dependent kinase like 3)
- COPA (coat protein complex I subunit alpha)
- COPS8 (COP9 signalosome subunit 8)
- CPN2 (carboxypeptidase N subunit 2)
- CREBZF (CREB/ATF bZIP transcription factor)
- CRYGC (crystallin gamma C)
- CSE1L (chromosome segregation 1 like)
- CUL4B (cullin 4B)
- DCTN1 (dynactin subunit 1)
- DSC2 (desmocollin 2)
- DXO (decapping exoribonuclease)
- ESR1 (estrogen receptor 1)
- F3 (coagulation factor III, tissue factor)
- F8 (coagulation factor VIII)
- FUT6 (fucosyltransferase 6)
- GABPA (GA binding protein transcription factor subunit alpha)
- GNA13 (G protein subunit alpha 13)
- H2AC14 (H2A clustered histone 14)
- H2BC4 (H2B clustered histone 4)
- HDGFL3 (HDGF like 3)
- HMOX1 (heme oxygenase 1)
- HRK (harakiri, BCL2 interacting protein)
- JPT2 (Jupiter microtubule associated homolog 2)
- KCNS1 (potassium voltage-gated channel modifier subfamily S member 1)
- KLF3 (KLF transcription factor 3)
- KRT15 (keratin 15)
- LPP (LIM domain containing preferred translocation partner in lipoma)
- LYPD1 (LY6/PLAUR domain containing 1)
- MANEA (mannosidase endo-alpha)
- MAPK8 (mitogen-activated protein kinase 8)
- MARK4 (microtubule affinity regulating kinase 4)
- MAX (MYC associated transcriptional regulator X)
- MBD3 (methyl-CpG binding domain protein 3)
- MIIP (migration and invasion inhibitory protein)
- MVK (mevalonate kinase)
- MXD4 (MAX dimerization protein 4)
- NF2 (NF2, moesin-ezrin-radixin like (MERLIN) tumor suppressor)
- NFIB (nuclear factor I B)
- NMT2 (N-myristoyltransferase 2)
- NR4A2 (nuclear receptor subfamily 4 group A member 2)
- OR7E156P (olfactory receptor family 7 subfamily E member 156 pseudogene)
- OVOL1 (ovo like transcriptional repressor 1)
- PACS1 (phosphofurin acidic cluster sorting protein 1)
- PARVA (parvin alpha)
- PDLIM7 (PDZ and LIM domain 7)
- PIBF1 (progesterone immunomodulatory binding factor 1)
- PPP4R3B (protein phosphatase 4 regulatory subunit 3B)
- QKI (QKI, KH domain containing RNA binding)
- RAB28 (RAB28, member RAS oncogene family)
- RAB3GAP1 (RAB3 GTPase activating protein catalytic subunit 1)
- RAD54L2 (RAD54 like 2)
- RBM12B (RNA binding motif protein 12B)
- RER1 (retention in endoplasmic reticulum sorting receptor 1)
- RGS14 (regulator of G protein signaling 14)
- RGS2 (regulator of G protein signaling 2)
- RNF39 (ring finger protein 39)
- RNF6 (ring finger protein 6)
- RNPEPL1 (arginyl aminopeptidase like 1)
- RPS4Y1 (ribosomal protein S4 Y-linked 1)
- RRP12 (ribosomal RNA processing 12 homolog)
- RUNX1 (RUNX family transcription factor 1)
- S100A11 (S100 calcium binding protein A11)
- SIK2 (salt inducible kinase 2)
- SIX3 (SIX homeobox 3)
- SKAP1 (src kinase associated phosphoprotein 1)
- SLC16A3 (solute carrier family 16 member 3)
- SLC26A2 (solute carrier family 26 member 2)
- SMG7 (SMG7 nonsense mediated mRNA decay factor)
- SNCA (synuclein alpha)
- SOD2 (superoxide dismutase 2)
- SP100 (SP100 nuclear body protein)
- STAT1 (signal transducer and activator of transcription 1)
- STK4 (serine/threonine kinase 4)
- TFDP2 (transcription factor Dp-2)
- TJAP1 (tight junction associated protein 1)
- TMEM254 (transmembrane protein 254)
- TNFAIP8 (TNF alpha induced protein 8)
- TNFRSF10B (TNF receptor superfamily member 10b)
- VIPR2 (vasoactive intestinal peptide receptor 2)
- WDTC1 (WD and tetratricopeptide repeats 1)
- WWOX (WW domain containing oxidoreductase)
- WWP2 (WW domain containing E3 ubiquitin protein ligase 2)
- ZCCHC24 (zinc finger CCHC-type containing 24)
- ZFP30 (ZFP30 zinc finger protein)
- ZFPL1 (zinc finger protein like 1)
- ZNF573 (zinc finger protein 573)

Decreased expression (97):
ABHD18 ABTB2 ALPK1 ARHGAP45 ARHGEF1 ARHGEF10L ARHGEF26 ASAP1 BMAL2 CAPN15 CASZ1 CCDC9 CCZ1B CD82 CEBPA CGREF1 CIC CLASRP CRLF1 DEPTOR DNMT3A EIF5A2 EXTL2 FBXO31 GAA
GALT GAN GCC1 GINS4 GIT1 GTF2H3 GUSBP3 H2AC13 H2BC11 H2BC17 HCFC2 IDI2-AS1 IL15RA IRF1 ITGA2 KAT2A KCNK15 KIAA0319L KLF11 LHPP LRIG1 MAFB MAP1S MAP3K3 MINDY3
MITF MMP15 MUL1 NECAB3 NFE2L3 PCDHB3 PHACTR4 PIGZ PODXL POLH POLR1B PRKAR2B PRR14L PRSS22 RABL6 RHBDF2 RHPN1-AS1 SASH1 SBNO2 SCN1B SEC61A2 SH3BGR SLC12A9 SLC38A12 SLC68A1
SOX12 SREK1IP1 TBX19 TMEM127 TMEM51 TP53BP1 TRAF2 TRAIP TRIM16 TRIM25 TRMT13 TRPV1 TTC23 USP27X USP5 VASH1 VGF VPS9D1 ZBTB48 ZNF205 ZNF35 ZNF652
